Set: CRCGN014_HEPG2_3H:H23
Species: Homo sapiens
Database: Harmonizome dataset Carcinogenome Chemical Perturbation Carcinogenicity Signatures
Description: 1-[2,2-dichloro-1-(4-ethylphenyl)ethyl]-4-ethylbenzene 20.71 um perturbation at 3 h in HEPG2 (Carcinogenome)
Set type: small molecule perturbation
Association: gene-small molecule perturbation associations by differential expression of gene following small molecule perturbation
Measurement: gene expression by L1000 assay

Increased expression (15):
- PPARG (peroxisome proliferator activated receptor gamma)
- P4HTM (prolyl 4-hydroxylase, transmembrane)
- ABCC5 (ATP binding cassette subfamily C member 5)
- CBR3 (carbonyl reductase 3)
- MSRA (methionine sulfoxide reductase A)
- NOTCH1 (notch receptor 1)
- ICAM1 (intercellular adhesion molecule 1)
- STK10 (serine/threonine kinase 10)
- SNAP25 (synaptosome associated protein 25)
- BACE2 (beta-secretase 2)
- AXIN1 (axin 1)
- NOL3 (nucleolar protein 3)
- CSK (C-terminal Src kinase)
- YRDC (yrdC N6-threonylcarbamoyltransferase domain containing)
- CYCS (cytochrome c, somatic)

Decreased expression (22):
LDHD PCNA PLK1 NT5DC2 ZNF586 ZDHHC6 CDC25B HMG20B CCNB2 HSD17B11 CASP7 FGFR4 MRPS2 PRPF4 CCNB1 ABCB8 SPAG4 IDH1 LSM5 IARS2 TXNDC9 DSTN
